disulfiram-2215
Homo sapiens, Harmonizome dataset CMAP Signatures of Differentially Expressed Genes for Small Molecules

Set type: small molecule perturbation
Association: gene-small molecule associations by differential expression of gene following small molecule perturbation
Measurement: gene expression by microarray

Increased expression (99):
ADCY7 ADPRM AGFG1 AK2 AKR1C1 AKR1C2 ALOXE3 ATF3 ATF7IP BORCS6 CCN2 CFLAR CGA CHAC1 CLU COL2A1 CRHR2 CRYAB CSRP2 DDIT3 DGCR2 DGCR8 DHRS2 DNAJB1 DNAJB4
DNAJB9 DUSP1 EGR1 EMCN ERCC4 FAM149A FBXO38 FOS FOXG1 GABBR2 GDPD2 GEM GINS4 GNL3L HDAC7 HMOX1 HSPA4L HSPA6 HSPH1 ID1 ID3 INHBE IRS2 JUN KANSL1L
KHDRBS1 KLF12 MAFF MAOB MED18 MRTFA MT1E MT1F MT1G MT1H MT1HL1 MT1X MT2A MTCP1 NPC1 NR4A1 NR4A3 NR6A1 OGA PDZD2 PLIN2 PPP1R15A PRRG4 RABGAP1 RCHY1
REC8 RGS2 RND1 RNF125 RNFT1 SERPINH1 SFI1 SFTPC SLC24A1 SLC30A1 SLC52A1 SLC7A11 SLCO4A1 SOCS2 SPRY4 TGFB2 THRB TPK1 TRA2B TRIM16 ZFP36L1 ZNF518A ZNF652 ZRSR2P1

Decreased expression (97):
- AMPD1 (adenosine monophosphate deaminase 1)
- APOLD1 (apolipoprotein L domain containing 1)
- ARHGEF17 (Rho guanine nucleotide exchange factor 17)
- BAHCC1 (BAH domain and coiled-coil containing 1)
- BCAM (basal cell adhesion molecule (Lutheran blood group))
- BMP15 (bone morphogenetic protein 15)
- CCNO (cyclin O)
- CCNT1 (cyclin T1)
- CD3D (CD3 delta subunit of T-cell receptor complex)
- CD80 (CD80 molecule)
- CDH10 (cadherin 10)
- CDK18 (cyclin dependent kinase 18)
- CEL (carboxyl ester lipase)
- CHST8 (carbohydrate sulfotransferase 8)
- CLGN (calmegin)
- CLN6 (CLN6 transmembrane ER protein)
- CNR2 (cannabinoid receptor 2)
- CORT (cortistatin)
- CRLF1 (cytokine receptor like factor 1)
- CXADR (CXADR cell adhesion molecule)
- CYP2B7P (cytochrome P450 family 2 subfamily B member 7, pseudogene)
- DDX54 (DEAD-box helicase 54)
- DENND2B (DENN domain containing 2B)
- DIXDC1 (DIX domain containing 1)
- DPY19L1P1 (DPY19L1 pseudogene 1)
- DTX2 (deltex E3 ubiquitin ligase 2)
- ELSPBP1 (epididymal sperm binding protein 1)
- F3 (coagulation factor III, tissue factor)
- FADS2 (fatty acid desaturase 2)
- FBXL8 (F-box and leucine rich repeat protein 8)
- FBXO31 (F-box protein 31)
- FLT4 (fms related receptor tyrosine kinase 4)
- FSTL3 (follistatin like 3)
- GABRB2 (gamma-aminobutyric acid type A receptor subunit beta2)
- GALNT14 (polypeptide N-acetylgalactosaminyltransferase 14)
- GCNT2 (glucosaminyl (N-acetyl) transferase 2 (I blood group))
- GLRA1 (glycine receptor alpha 1)
- GNAZ (G protein subunit alpha z)
- GNG4 (G protein subunit gamma 4)
- GPR157 (G protein-coupled receptor 157)
- GPR27 (G protein-coupled receptor 27)
- GSTCD (glutathione S-transferase C-terminal domain containing)
- GTF2A1 (general transcription factor IIA subunit 1)
- H1-3 (H1.3 linker histone, cluster member)
- HSPA2 (heat shock protein family A (Hsp70) member 2)
- IRF2BP1 (interferon regulatory factor 2 binding protein 1)
- KLHL28 (kelch like family member 28)
- KLK5 (kallikrein related peptidase 5)
- KRT15 (keratin 15)
- LHX1 (LIM homeobox 1)
- LRRC37A2 (leucine rich repeat containing 37 member A2)
- MAFB (MAF bZIP transcription factor B)
- MAP1S (microtubule associated protein 1S)
- MAP3K6 (mitogen-activated protein kinase kinase kinase 6)
- MAP6D1 (MAP6 domain containing 1)
- METTL2B (methyltransferase 2B, tRNA N3-cytidine)
- MYOZ1 (myozenin 1)
- NALF1 (NALCN channel auxiliary factor 1)
- NECTIN3 (nectin cell adhesion molecule 3)
- NEUROD4 (neuronal differentiation 4)
- NRGN (neurogranin)
- NT5E (5'-nucleotidase ecto)
- ORAI3 (ORAI calcium release-activated calcium modulator 3)
- PADI1 (peptidyl arginine deiminase 1)
- PCDHB13 (protocadherin beta 13)
- PIGQ (phosphatidylinositol glycan anchor biosynthesis class Q)
- PLA2G3 (phospholipase A2 group III)
- PLA2G4C (phospholipase A2 group IVC)
- PPP1R3C (protein phosphatase 1 regulatory subunit 3C)
- PTPRS (protein tyrosine phosphatase receptor type S)
- RAB30 (RAB30, member RAS oncogene family)
- RAD54L (RAD54 like)
- RCAN3 (regulator of calcineurin 3)
- RHPN1-AS1 (RHPN1 antisense RNA 1)
- ROBO3 (roundabout guidance receptor 3)
- RPGRIP1L (RPGRIP1 like)
- SALL2 (spalt like transcription factor 2)
- SCAMP3 (secretory carrier membrane protein 3)
- SCN1B (sodium voltage-gated channel beta subunit 1)
- SDC3 (syndecan 3)
- SKI (SKI proto-oncogene)
- SLC12A6 (solute carrier family 12 member 6)
- SLC9A2 (solute carrier family 9 member A2)
- STAB2 (stabilin 2)
- STIM1 (stromal interaction molecule 1)
- STON1 (stonin 1)
- SYNC (syncoilin, intermediate filament protein)
- TICAM1 (TIR domain containing adaptor molecule 1)
- TIMM8A (translocase of inner mitochondrial membrane 8A)
- TMEM121 (transmembrane protein 121)
- TMLHE (trimethyllysine hydroxylase, epsilon)
- TRABD (TraB domain containing)
- TRPV1 (transient receptor potential cation channel subfamily V member 1)
- USB1 (U6 snRNA biogenesis phosphodiesterase 1)
- VPS50 (VPS50 subunit of EARP/GARPII complex)
- WLS (Wnt ligand secretion mediator)
- ZBTB44 (zinc finger and BTB domain containing 44)
